Organism: Homo sapiens
Source: Harmonizome dataset LINCS L1000 CMAP CRISPR Knockout Consensus Signatures
Set type: gene perturbation
Association: gene-gene associations by differential expression of gene A following perturbation of gene B
Measurement: gene expression by L1000 assay

Increased expression (250):
SPRED2, XIC, DHRS2, ANXA3, TFF1, SLC38A1, EGR1, FIS1, THBS4, PXDN, CDV3, PLK2, ASS1, S100P, SMC1A, CUX1, ERBB3, KRT7, GNAS, UBA1, DNAJA3, RTN2, TCN1, G0S2, TNS3,
DDX21, AMOTL2, CHAC1, CRISPLD2, BEX1, ACADVL, SERPINB8, SOX11, MGLL, SFRP4, IRS2, HNRNPU, UBR4, STC2, TIMM22, PILRB, DYNLL1, IRS1, ARHGAP32, RET, HSPA1A, ZFPM2, NBPF10, TSC22D2, MPPED2,
MAP7, STK26, KIF1A, ABCC3, TXLNA, CX3CR1, PDZK1, OXTR, TTC39A, NEAT1, ZMIZ1, ANKRD11, PLAAT3, PNN, ALDH2, SPRY4, PPARG, GTPBP2, WASHC4, MLXIP, MLPH, RHOD, L1CAM, ABAT, VCL,
CYBA, SCG5, SKIC2, INSR, SCUBE2, CLSTN2, VLDLR, CDK11A, CDC20, ANO1, MTCL1, JAK1, STK10, SORL1, HNRNPH3, ZFAND5, DACT1, NCOR2, NAV2, PDZD2, AOX1, DDAH1, MS4A3, TNFRSF10B, SLTM,
NCOA3, BAZ2B, ASCL1, TFF2, C14orf132, NLGN4X, ASAP2, CNPY3, CLGN, SEMA3C, TENT5A, COL9A2, SCGB2A2, CHD7, PLEKHM1, TRRAP, ANXA10, TMCC1, PHIP, RAP1GAP2, IRAK1, HNRNPA1, SRSF5, ASNS, PNMA2,
DEPTOR, NRCAM, NKX2-2, TAOK3, THBS1, USP47, GAB2, STK38, CILP, HSPA9, SEC16A, PLXNB2, ABCC10, PDE10A, CCDC88A, NUCLEOLIN, NOTCH2NLA, SMURF1, HK1, ELANE, FRY, PLCB4, IARS1, TENM4, CDA,
RBM47, MICAL1, KMT5B, PFKM, ALDH8A1, EEF1A2, CLCN4, PLBD1, PRRC2C, TRIM44, EIF4G3, DUSP4, KLHL41, BMP2, TIMM17B, CTNND2, MBL2, CXCL12, FLRT3, DDX3X, PTPN11, MYBPC2, HSPA5, TRIP6, KPNB1,
RGS16, GREB1, EGR3, CDR2L, CCNL2, LONP1, EIF4H, ZDHHC7, SPRY2, FAM120A, MPRIP, LGR4, ATG2A, BHLHE41, FTH1, NACC2, MSLN, DENND5A, USP9X, TCEAL2, NUAK1, INSM1, VPREB1, KDM6A, COL16A1,
SLC2A10, ITSN2, EMX2, PAN2, H1-0, MYH9, TPP2, NEUROD1, CEACAM8, SUCO, YTHDC1, CUX2, FBXO11, MEIS1, PSMD2, RBM26, TRIO, IPO13, SLC39A6, ZNF91, GOLGA8A, AGAP1, POGK, DGKD, TYMS,
VARS1, MAP4K3, TNNC1, H2AZ2, SHTN1, RETREG2, ARGLU1, NPC1, CLIP2, AKAP8, ARMCX2, TSPYL5, PDLIM5, GAREM1, CRISP3, ZFHX4, GALNT14, CDC34, AP3D1, MAN2C1, ZNF638, FAM110B, CTSE, DDX42, WDR6

Decreased expression (250):
EIF1AY, RPS4Y1, HS2ST1, TUBB2A, CLEC2B, S100A2, KRT15, KRT5, KDM5D, MMP12, RGCC, ANXA1, A2M, RNASE1, ECI2, SAT1, BTG3, KLRB1, HOPX, NTS, RPA3, SPARC, CD59, CSTA, CD48,
MMP7, AQP3, CCL5, SLC16A1, SRGN, CD3D, GJA1, BMP4, MAP2K6, GZMA, MT1G, FRZB, FABP5, TM4SF1, PLK1, DDX3Y, KRT6B, SFN, CETN2, DNASE1L3, CASP7, STEAP1, LPAR6, MAGEA3, RARRES1,
DAXX, GIMAP6, XCL1, ADAMDEC1, JCHAIN, S100A7, SLAMF7, DCXR, SKP1, H1-2, CXADR, IGFBP2, NPEPL1, KRT6A, SLC26A2, TUBA1A, CD2, GIMAP4, IL2RG, SCGB1A1, CD96, C1orf115, TNFSF10, CXCL14, PRF1,
DRC9, H2AC25, TFPI, CD69, TCEAL9, RPS5, MXI1, LGALS1, ACTA2, GRB7, KRT17, CXCL13, MT1X, CLCA1, DSG3, VSNL1, ARHGAP15, MGP, MT1HL1, SELENBP1, GABRP, NHS, NXT2, GNLY, NTRK2,
PRAME, MRPL40, SDHAF3, GSTO1, SAR1B, LAGE3, CTSW, ACAT2, GGH, NRN1, CHEK2, ZG16, APOO, APOBEC3G, IKBKE, SKIC8, POLE2, CDCA4, CYB5B, EFEMP1, LAMP3, UQCRC2, PDE4B, IFITM1, COMMD8,
PIR, SELENOP, S100A9, TMEM158, NELL2, SELENOF, RNASE6, HPGD, NETO2, LY96, CLDND1, HSD11B2, WFDC1, PRKACB, HOXB7, TSPAN6, ITGB3BP, ADH5, TMEM14A, COPS4, CHN1, CST7, GIMAP5, IFT52, LGALS2,
DKK1, MGST3, MT1H, F2R, SERPINB9, HLA-DOB, BPHL, MT2A, BNIP3, RRAS2, CMC2, CD27, TMEM106B, CD52, DEFA5, SLC6A8, MLF1, CD99, SAP30, PID1, NIPSNAP2, BGN, NDUFB5, IL2RB, SFTPC,
FRG1, CEL, MCAM, ST6GAL1, FSCN1, PEX2, CCR5, DEFA6, UFD1, CFAP20, DHRS11, FABP1, SPINK5, DCTN3, CASP4, HEY1, CREB3L2, BCL11A, BDH2, GPR171, CHMP5, KRT16, TXNDC9, GUCA2A, H2AC14,
CYP4B1, PI3, DHRS9, CSRP3, PLPP3, CHKB, ARL4A, GUCY1A1, CYBRD1, TMEM14B, PSMD10, ASH2L, DMBT1, ACSL5, COL1A2, ITK, CPA3, TXN, STK17A, LSM5, MAD2L1, HLA-DMB, MME, COMT, SPRR1B,
KRT14, MAF, MXRA7, NDUFB6, BIRC3, PRPS2, NDP, RTP4, WNT5A, GZMB, ALDH5A1, CKS1B, DDHD2, ENTPD1, PON2, SPRR1A, BIRC5, C1orf54, RANBP1, GOLT1B, MS4A1, CD3E, ASF1A, NSL1, KRT20

Gene list: BTG2
BTG family, member 2. The protein encoded by this gene is a member of the BTG/Tob family. This family has structurally related proteins that appear to have antiproliferative properties. This encoded protein is involved in the regulation of the G1/S transition of the cell cycle. [provided by RefSeq, Jul 2008] (NCBI Entrez Gene Database, 7832)
Link: https://ncbi.nlm.nih.gov/gene/7832
